# Chaperone Spt6 Super-Enhancers Counteracting GSE103180 1

Organism: Mus musculus
Source: Enrichr library RNAseq Automatic GEO Signatures Mouse
Set type: genes differentially expressed between conditions of a GEO RNA-seq study

Up-regulated or higher (250):
Crlf1, Rnf128, Perp, Endod1, Katnip, Cand2, Sting1, Pcdh17, Plk2, Fst, Col8a1, Duxbl1, Tmem164, Cnn2, Hmga2, Edn1, Ppp1r18, Lats2, Cald1, Micall1, Rasl11b, Flnc, Tnfrsf12a, Farp1, Spef1l,
Cyb5d2, Tpbg, Cnn1, Ctsc, Carhsp1, Smim3, Tcaf1, Ier5l, Serpine2, Apmap, Creb3, Tagln2, Cd63, Nckap1l, Axl, Zyx, Il24, Rin1, Tap1, Nrip1, Synm, Pros1, Pcdhgc5, Mecom, Cd248,
Map3k20, Lrrc51, Samd4, Specc1, Cd151, Sgce, Thbs1, Gata3, Tmsb4x, Anxa5, Ptgr3, Gprc5a, Unc5b, Pdgfrl, Sack1h, Igdcc4, Fas, Cpe, Junb, Adamts1, Tcf7l2, H2-DMa, Pmaip1, Bin1, GM10718,
Dusp3, Lhx9, Pitx2, Phlda1, Med12l, Klf7, Hspa1b, Grip1, Anxa3, Trim56, Lpar6, Zeb2, Plekhg2, Lamc2, Nr4a2, Prtg, Elk3, Cd109, Fhl2, Hoxa1, Azin2, Slco5a1, Slc25a24, S100a10, Ets1,
Clcn5, BC024978, Krt20, Mapk8ip3, Shisa5, Bcl6, Tnfaip6, Slc41a1, Twsg1, Serpine1, Zfhx3, Runx1, Tmem38a, Fam107b, Synpo2l, Reep5, Nuak1, Cobll1, Sparc, Stk32a, Cldn6, Plin2, Plec, Fam120c, Nup62cl,
Parva, Myo1c, Iffo2, Itga5, Ier5, Tulp4, Cdh2, Inka2, Egr1, Nkx2-2, Ccn1, Clic1, Plaur, Spred3, Furin, Cd38, Spaca6, Efna5, S100a6, Wnt9a, Mlec, Hdac7, Tspan2, Fosl2, Lef1,
Pla2g7, Myadm, Cyp2b23, Tmem150a, Lrrc3, Wls, Cited2, Sidt2, Lmna, Vopp1, Mylip, Myl9, Cavin1, Qsox1, Btg2, Adrb2, Xkrx, Pskh1, Itga1, Fosl1, Serinc3, Eme2, Abca3, Tead3, Svop,
Irs2, Csn3, Npnt, Vim, Eno3, Pax1, Setd7, Nox4, Podxl, Tmbim4, Gap43, Rbms1, Cdkn1a, Chid1, Sertad2, Tmem43, Sdc4, Ypel5, Bmal2, Pea15a, Dusp5, Timp3, Vgf, Gprc5c, Msrb3,
Lemd1, Esd, Tax1bp3, Anxa2, Chpf2, Cln6, Rad9b, Rap2b, Ilk, Fermt1, Acta2, Creb3l1, Anxa1, Zfp36, Jun, Pvr, Atxn1, Csrp1, Slc4a11, Rdh10, Vmp1, Klhl26, Gata2, Tinagl1, Myof,
Krt18, Pcyox1, Mttp, Bmp1, Ikzf2, Hbegf, Tgfb2, Aff1, Qpct, Tubb6, BC049715, Arsg, Slc5a8, Ubash3b, Prss23, Crim1, Fgfbp1, Itga8, S100a11, Ahnak2, Dsc2, Dnai4, Zswim8, Scn3b, Socs5

Down-regulated or lower (250):
Ksr1, Eif2s2, Mep1b, Mapk3, Esrrb, Acer2, Sema5b, Tet2, Mras, Hnrnpl, Pif1, Adap1, Kif21b, Slc2a1, Sfrp2, Rpl17-ps5, Pax6, Yars1, Zfp57, Elf3, Nanog, Sh3gl2, Krt17, Krt42, Hnrnpd,
Pycr1, Sfrp1, Slc7a1, Slc7a3, Pcif1, Rpp25, Lefty1, Snx5, Chrna9, Cars1, Spag7, Slc16a3, Tmc6, Trh, Klf4, Frat2, Psat1, Nr5a2, Manba, Dtx3l, Trim28, Dmtn, Stc2, Rabggtb, Gm10232, Stmn1,
Eif4b, Arrdc2, Ooep, Tubb2b, Grb7, Ildr1, Rpl39, Inhbb, Jam2, Zfp710, Pml, Nav2, Smarcd1, Gars1, Khdc3, H2-M5, Crmp1, Mycl, Igf2bp2, Mycn, Tril, Bicral, Akap19, Ldha, Myb,
St8sia1, Mid1ip1, Itga9, Lrch4, Chac1, Unk, Tfcp2l1, Amt, Phf11d, Myrf, Rpl39-ps1, Vwa3b, Hnrnpm, Ccnd2, Rps6ka2, Hnrnpa3, Ehmt2, Mthfd2, Spn, Pttg1, Ankrd37, Neurod1, Fbxo15, Plxdc1, Smagp,
Ankrd35, Prdm14, Exosc7, Wdr43, Myo1f, Serbp1, Dtx1, Spry4, Gli2, Prx, Lck, Fgf4, Tango6, Itgb7, Hsf2bp, Cphx1, Cripto, Lrrc34, Uchl3, Rpl22l1, Ccnf, Shmt2, Bcat1, Notum, Mt1,
Eras, Nup62, Upp1, Slc1a5, Supt6, Vegfa, Herpud1, Aars1, Tcl1, Slc1a4, Nr0b1, Mov10, Asns, Slc28a1, Sars1, Zmat4, Slc39a4, Spp1, Bnip3, Hmces, Kif26a, Pdzd4, Plcd1, Sox21, Pirt,
Fgf15, Usp28, Ifitm1, H2ax, Vldlr, Vegfc, Zfp42, Rfx2, Ak4, Cobl, Epha4, Trib3, Pitpnc1, Cabp1, Ptch2, Mymx, Xaf1, Enah, Rhpn2, Morc1, Rpl3, Mcu, Nle1, Taf5, Cdca7l,
Itpk1, Hax1, Atf4, Lima1, Inpp5d, Aldh18a1, Grb10, Nynrin, Gcat, Mindy1, Xkr5, Napsa, Dnah8, Porcn, Phc1, Cbr3, Pcyt1b, Scd2, Elmo1, Zfp704, Gstt2, Rbm47, Foxp1, Setd6, Slc25a12,
Fgf1, Stmn2, Zic2, Nupr1, Enox1, Dnajc6, Alpk3, Rcor2, Ccdc102a, Mybl2, Clmn, Ceacam1, H2-M6-ps, Vrtn, Grhl2, Cradd, Srgap3, Phgdh, Tdh, Slc2a3, Slc6a9, Slc5a11, Prdm1, Lefty2, Zfas1,
Gm12191, Mdm4, Actn3, Rps18, Clstn3, Rinl, Dlgap3, Mical1, Gbx2, Pfkp, Gpt2, Mars1, Mylpf, Fgf17, Tubb3, Zbtb8a, Ngfr, Pck2, Nars1, Map7, Ntn1, Hsd17b14, Klf2, Rab11fip4

Study: GSE103180
